Organism: Homo sapiens
Source: BioGRID ORCS
Library: Human CRISPR Library v.1.1 (CRISPRn, knockout, Cas9)
Format: Pool, negative selection
Genes scored: 17995
Analysis: BAGEL
Hit criterion: Score.1 (Bayes Factor) > 0.0
Study: Behan FM (2019), PMID 30971826

Hits (1931):
SEM1, ARMC7, RBMXL1, CDIPT, ACTR10, ACLY, CCT8, IGF1R, TUBGCP4, SMC5, ARIH1, U2AF1, TRAPPC1, RPAP1, FNTB, WDR75, MAD2L2, RPS14, WDR74, CCND1, TSR1, UFD1, ANAPC10, RPS8, TRAPPC3,
SRP19, FAU, POLR2F, GTF2B, H3C13, TIMM13, EIF5A, TMED10, SF3B4, ECD, CRNKL1, UXT, RPS18, UPF2, LIG1, LCE1E, LAS1L, KIF23, KIF11, KAT8, INTS9, IMP3, ILF3, IARS1, HSPA9,
HNRNPK, H2BC7, H2BC3, GUK1, GTPBP4, GPX4, GPN2, RACK1, GNB1L, GINS2, GGPS1, GAPDH, FURIN, FARSB, CIAO2B, FAM86B1, EWSR1, ESPL1, ERH, EIF6, EIF4E, EIF4A3, EIF3F, EIF3B, EIF3A,
EIF1AX, EFTUD2, EEF1A1, DYNLRB1, DTL, DKC1, DHX8, DHDDS, DDX56, DDX54, DBR1, DARS1, DAD1, CSE1L, CPSF3, COPS5, COPS2, COPB2, COPB1, CKAP5, CHMP4B, CDK4, CDK1, CDC5L, CDC27,
CCT6A, YJU2, CAPZB, SPOUT1, CDIN1, BIRC5, BCL2L2-PABPN1, BANF1, AURKB, ATP6V1A, ATP6V0D1, ATP6V0C, ATP5F1D, ATP2A2, ARL2, AQR, ALG2, ALDOA, ACTL6A, ABCE1, AARS1, TSLIG1, YBX1, YARS1, XRCC6,
XAB2, WEE1, WDR33, WDR1, VPS25, VMP1, UBTF, UBL5, UBE2M, UBE2I, UBA52, POLR1F, TUBB, TUBA1B, TTC27, TRIM8, TRIM37, TRIAP1, TPT1, TOP3A, TOP2A, TONSL, TIMM9, THOC2, SUPT6H,
SUPT5H, SS18L2, SRSF3, SRSF2, SRP54, SPC24, SNW1, SNRPG, SNRPF, SNRPE, SNRPD3, SNRPD1, SNRPA1, SMU1, PRELID3B, SF3B5, SF3B3, SF3B6, SF3A3, SF1, SARS1, SACM1L, RUVBL2, RTF2, RSL24D1,
RRM1, RPS7, RPS3, RPS29, RPS28, RPS23, RPS21, RPS20, RPS19, RPS16, RPS15A, RPS15, RPS12, RPS11, RPL8, RPL7A, RPL7, RPL6, RPL5, RPL37A, RPL36A, RPL36, RPL34, RPL32, RPL31,
RPL30, RPL3, RPL27A, RPL26, RPL24, RPL23A, RPL23, RPL21, RPL19, RPL18A, RPL17, RPL15, RPL13, RPL12, RPL11, RPF2, RPA3, RHEB, RGPD6, RCC1, RBM17, RBM14, RAN, RAD51, PUF60,
PSMG4, PSMD2, PSMD12, PSMD11, PSMB6, PSMB3, PSMA7, PSMA6, PSMA3, PSMA2, PRPF38A, PRPF19, PRMT1, PRELID1, PRAMEF6, PPWD1, PPP4C, PPP2CA, PPIL1, POP5, POLR3B, POLR3A, POLR2K, POLR2B, POLR2A,
POLD1, PMPCB, PLK4, PLK1, PHF5A, PHB2, PHB1, PCNA, PAK1IP1, PAFAH1B1, ORC6, OGT, NUTF2, NUBP1, NSF, NPIPA5, NIP7, SNU13, NELFCD, NEDD8, NCBP2, NCBP1, NARS1, CIAO3, NAA50,
MYC, MFAP1, MED6, MED11, MCM2, MARS1, MAK16, MAD2L1, LYRM4, LSM5, LSM3, LSM2, LRR1, LONP1, RPL10A, MDN1, RPSA, NCAPD2, CLP1, GTF2A2, TUBG1, PSMD6, SF3B2, CDC16, EIF4A1,
H2BC15, EIF1, SRSF11, ACTR2, TICRR, SEPSECS, SEC13, NPLOC4, AMY1B, SLU7, EEF2, OSTC, NUP93, PLRG1, PPP1R8, BCL2L1, TRNT1, SOD1, RPLP0, DTYMK, SUZ12, VCP, SEH1L, METTL16, PCBP1,
CTDP1, ERCC3, RAD51C, RBMX, PSMD3, SPC25, RFC5, PRPF31, NAT10, DDOST, SRBD1, IMP4, POLR2C, RACGAP1, EIF2B2, UTP4, WDR43, ACTR1A, MED20, DHPS, SKIC8, PRIM1, ABCB7, THG1L, ISCU,
GEMIN4, CDC7, CCNK, PKMYT1, HNRNPL, KIN, ATP5F1A, NCAPG, MED4, ACTR6, CCT3, CDT1, ALG1L1P, UTP6, SOD2, RRN3, NOP58, GSPT1, CDK9, IGBP1, SENP6, ZBTB35, PSMB4, TCP1, GINS4,
USP39, POP1, CENPA, NAPG, PRC1, TRMT5, SNRNP200, TPX2, LTO1, PCYT1A, HSPA8, ELAC2, NDE1, RPP38, TBCB, RBBP5, RBBP4, TAF1C, ANAPC1, BAP1, EIF3D, PHAX, GTF2E2, CDC23, PCID2,
NOP16, DYNC1I2, PSMA1, SNRPD2, THOC7, PRPF8, VPS53, VCY, WDR18, VARS1, RRP9, LUC7L3, HSP90B1, HCFC1, PPIL2, SUPT16H, TBCD, TTC4, CFL1, PGAM1, SNUPN, NPM1, GTF2E1, DHX37, NOP56,
FEN1, SNRNP25, GINS1, ABT1, SRSF1, TRMT112, CARS1, NAA38, RIOK1, PPP1R7, DDX49, ALG1, ARFRP1, POP4, HJURP, SRSF7, WDHD1, PRMT5, SMC4, NOL6, HEATR1, U2AF2, MMS19, GNL3, WDR70,
TTC1, POLR2G, RINT1, HAUS1, USP5, NAPA, ATP5F1C, PSMC2, RPLP1, ELL, CENPK, SF3B1, OPA1, SMC3, PSMC3, SART3, PPAN, MYBBP1A, CWC22, XRCC2, CDC20, SAE1, DMAP1, PMF1, DCTN6,
DCTN4, EIF3CL, CPSF2, HAUS3, LSM7, CDK7, RANGAP1, TFIP11, RCL1, RPLP2, SIN3A, NGDN, RPS5, PDCD6IP, MCM3AP, MCM6, PSMB5, UPF1, RPS27A, STX5, PDCD7, HSCB, FDXR, MCM5, NMT1,
ZPR1, DDX18, NIFK, COG8, TBCA, EPRS1, KBTBD2, HYPK, SAMM50, CENPC, SSU72, DDX21, CACTIN, CHCHD4, POLR3H, IPO13, TRA2B, EIF3G, CHMP2A, GET3, CENPM, CDC6, RPL35, NDOR1, SPDL1,
PPA2, RAC1, TAF1B, ANKLE2, CENPW, NUP155, KIF4A, LCE2A, GTF3C5, QARS1, USP14, RSL1D1, RRS1, EIF2B5, DPY30, TRAPPC2, HAUS5, SPCS3, ARPC4, NSA2, PGGT1B, PSMB2, MRPL34, EXOSC9, PKM,
EIF2S3, SMARCB1, NUP85, ELP5, TUBD1, GTF3C4, UTP15, NRDE2, CCNA2, XRCC5, PNPT1, ELP1, HAUS4, NUF2, TELO2, LARS1, GEMIN8, MFN2, FLI1, CDAN1, WDR82, BYSL, RAD1, XRN2, LSM4,
CTR9, PNO1, SNAPC3, KARS1, CINP, SNRNP27, GRB2, PTPN11, CHEK1, INTS11, GEMIN6, ELOB, STT3A, CIAO1, CCT4, ATR, CTCF, DHX9, PRPF4, DUT, CCNH, H2AC14, VPS28, U2SURP, MTREX,
AAMP, GOSR2, SYMPK, USP17L5, RFC4, PWP2, EXOSC7, TANGO6, TINF2, ARCN1, TBC1D3F, ATP6V1C1, TXNL4B, SNRNP70, TUBE1, DDX47, PAM16, DAP3, TOPBP1, TOMM22, CDC42, RPL7L1, WDR36, CHAF1B, TM9SF3,
GMPPB, NELFB, BRIX1, RIOK2, RPP14, EIF3M, FIP1L1, ELOC, 729574, COPE, KANSL2, ATP2C1, ATL2, SBDS, BUD23, BUB3, RBX1, TEX10, DNAJA3, DBF4, EIF2B4, MPHOSPH10, COG3, NOL7, DPH3,
SUPV3L1, EXOSC6, WDR77, UTP20, NSL1, CDC37, TOP1, BMS1, EIF4G1, TTI1, POLR2I, ATP6V1E1, DHX15, LETM1, RARS1, UBE2N, TSR2, EXOSC2, PPP1R11, SYS1, TAF1, SDE2, SLC35B1, BOP1, RTCB,
CDC123, POLA2, ORC4, EIF3I, MT1E, NBPF4, SNRPB, DDX41, CDC45, EXOSC4, INTS2, COPZ1, DDX6, AFG2B, BCAS2, HARS1, NOB1, SMC6, POLR2L, SSRP1, CPD, HSPE1, WARS1, PIK3CA, TARS1,
TIMM44, SKP1, ZCCHC9, WBP11, FARSA, RRP12, PRPF38B, FCF1, SF3A2, URI1, NSMCE3, PDPK1, PA2G4, NMD3, LSG1, DDB1, ELP3, POLR1C, TRAPPC8, CENPN, DDX20, TIMM10, BUD31, UQCRQ, PSMC6,
RBM25, GET4, COPA, CNOT3, SNF8, RPA1, COPS8, RPL4, GRPEL1, NUDT21, EIF2B3, DDX59, PGS1, RFC3, RPL27, ALYREF, NOP2, RPL18, RMI1, GARS1, H2BC13, NOL8, TUT1, AIFM1, TRAPPC11,
PSMB1, FECH, UROD, TXNRD1, TXNL4A, TP53RK, RPS9, RPL14, RNMT, RBM22, RABGGTB, PSMD14, PSMA5, OSGEP, NUBP2, DYNC1H1, DDX10, CTNNBL1, CCT2, ATP6V1B2, EXOSC3, BCLAF1, NUP214, GABPA, GNL2,
H3C14, NAA15, MRPL45, GGTLC2, RBM19, NLE1, NUS1, MIOS, UTP25, HAUS7, GABPB1, DNMT1, HUS1, CFAP20, FDX2, NEDD1, USP10, C19orf53, PES1, SEC61G, SMARCA5, RPS24, PFN1, SNAPC5, PPA1,
GPKOW, PFDN6, NRDC, POLR2D, THOC3, SMG7, GRWD1, THOC5, MOCS3, VDAC2, XRCC3, MAGOH, FBXO5, MTOR, EIF5, NRBP1, TIMM22, TNPO3, CCT7, ELP2, UBB, PPIAL4G, ZEB2, POLE2, CTU1,
PLGLB2, EIF2S1, NRF1, BRD4, ALG11, AFG3L2, INTS4, TIMELESS, PPP1CB, POLD2, COG1, PFDN2, SBNO1, SNRNP40, EIF1AD, FXN, RAE1, KPNB1, NUP133, MCRS1, SDAD1, SSX4, CLNS1A, SKA1, COQ4,
MED28, DONSON, EXOC3, VEZT, HNRNPC, RPL22, URB2, SUPT4H1, PSMB7, HAUS2, CHAF1A, RARS2, MCM4, PYROXD1, SMNDC1, CHERP, SF3A1, XPO1, NOL9, XRN1, MED31, YJU2B, NVL, BRF2, GPN1,
TOMM40, MED14, LGALS9C, TAF10, EIF5B, GTF3C1, KRTAP5-10, NUDC, ERCC2, MED22, LPAR1, HNRNPH1, SRSF6, POLR1B, DOHH, H2BC9, RPL13A, RPS13, RPP21, H2BC4, ATP6V1D, METAP2, KRTAP4-2, CSTF3, AK6,
ZRSR2, RNPS1, POLRMT, POLR2H, NUP88, EAPP, LCE1F, SAP30BP, NOL10, RPL28, EXOSC8, MED17, BANP, CHORDC1, LSM11, PSMC1, AFG2A, RRM2, CPSF1, ANAPC2, RASA4, MASTL, CSNK1A1, ZC3H18, PSMG3,
TRRAP, GPS1, MAX, CDC26, DHX33, NSMCE1, MRPS14, DCTN2, UTP11, CFAP298, TRMT61A, CHMP6, UBA2, SFPQ, MRPS33, KCMF1, PPP1R10, GEMIN5, METTL14, SAP18, YAE1, TAF12, RBBP6, PPP2R1A, NAA20,
ZNHIT2, SMG6, TPR, RPS4X, GEMIN7, WDR3, LCMT1, TXN, MRGBP, GTF2F2, CRCP, AHCTF1, ILF2, THOC1, ARPC3, SEPHS2, BRF1, INO80, TFAM, GTF2H2C, POLR2E, CENPE, UTP18, PWP1, UBA1,
MRPS5, ANAPC4, TEFM, DNM1L, TOMM20, ATP6AP2, UBE2D3, RPL35A, EIF2S2, SRFBP1, POLR3C, H2AC17, KRR1, SNAPC1, WDR24, SPCS2, AATF, ZNF335, TYMS, AP2M1, RPS6, RBBP8, DCUN1D1, KNL1, SCFD1,
PSMA4, ZMAT2, SRRT, PCF11, SCD, UBE2C, RFT1, TSG101, NOC2L, PSMD7, TTK, NUP43, REST, RPA2, UFC1, DNAJC11, DHX36, RBMX2, CCT5, MRPL28, NHP2, FNTA, PSMD13, MAT2A, COPS4,
PDCD11, RAD17, RAMAC, CTU2, ELP4, RRP1, SEC63, RTRAF, SRPRB, TUBGCP2, GLRX3, CDK11A, PPP1R2, ATP5F1B, NUP160, URM1, EFL1, PMF1-BGLAP, CCAR1, GTF2F1, EIF3C, SON, FNBP4, UBE2L3, SRCAP,
ISG20L2, WSB2, SMG1, PSTK, CEP55, USPL1, KAT7, MRPS10, PRPF18, ZBTB17, CMPK1, NUMA1, COX17, MVD, ESS2, ZNF207, ARL1, POTEJ, SRP72, DNAAF10, RFC2, MICOS10, FAM32A, SCGB1C1, POLR3K,
TUBA1C, SNAPC2, KRTAP5-11, TRMT6, TMEM183A, PREB, RMP24, RPS2, MZT1, KRTAP5-6, DHFR2, DCTN5, USP36, NOP10, IFITM3, SRRM1, RPL38, ATP6V1G1, BNIP1, ZNF407, RIC1, RPS10, LTV1, HAUS6, RHOQ,
AIRIM, HTATSF1, ECT2, TAMM41, PSMD1, POMP, PPIE, PTPA, TERF1, DNM2, TRAPPC2L, KRTAP4-11, COMMD3, DDI2, MNT, NAA25, NCAPH, RPS25, ATRIP, ATP6V1H, STX18, ISCA1, CLTC, TUBGCP6, ERVW-1,
YWHAZ, WDR12, ATP5PO, ZNG1C, DDX27, TUBGCP5, ETF1, DSCR4, MYH9, CHCHD3, RNF168, DHFR, POTEI, NDUFB3, TPRKB, CEBPZ, ABCF1, PRKRIP1, POLE, RMP64, NOP53, SMC1A, POLR3E, NHLRC2, UBE4B,
INCENP, ANAPC5, GTF3C2, TARDBP, DDX52, MED7, SURF6, DDX39B, NACA, OIP5, TUBGCP3, PRAMEF5, SGO1, MRPL23, EEF1G, GBF1, NOP14, RRP15, MBTPS1, POLD3, TBL3, DNAJC8, CIAPIN1, PABPN1, POLR2M,
BLTP2, PMPCA, SETD1A, GTF2A1, TRAPPC5, SLC7A6OS, NUDT4, NDUFS2, TMA16, SNRPC, TAF1A, PNN, TTI2, GEMIN2, MED27, METAP1, MLST8, PFDN1, SDHC, ALG14, POP7, NUP98, KANSL3, EIF3L, MRPL36,
EIF5AL1, NOL12, MEPCE, NAA10, MRPL57, ATP5MG, DNAJC17, UTP14A, PSMD4, MBTPS2, PARS2, BCS1L, PISD, MARS2, MCM7, RPN2, UTP23, AURKA, CRCT1, ORC3, CSNK2B, NFRKB, AARS2, DGCR8, CDC73,
MCPH1, YKT6, WDR83, ACO2, GET1, MARCHF5, POLA1, MTBP, MRPS34, CLASRP, SMC2, DIS3, EIF4B, MED26, WDR55, RICTOR, SRP9, PPP1CA, FKBP1A, LIN52, LAGE3, METTL3, GTF2H1, THAP3, YEATS4,
SNAPC4, RNGTT, MRPL41, BUB1B, HINFP, ACTR3, KDM2A, PRPF6, INTS1, PPIH, MRPS16, ETFRF1, LSM10, ENY2, ATP5PF, MCM3, DR1, GPN3, WDR5, RNF20, COX6B1, THAP11, TIPIN, CRLS1, LAMTOR3,
RPTOR, PELP1, ORC1, MRPL37, PELO, TFB2M, SKA2, SNRNP35, CLSPN, MT1B, CSTF1, HSPD1, FBXW11, ALG13, NUDCD3, ATP5PD, MRPL44, NUCLEOLIN, POLR3F, NELFE, ASH2L, PSMC4, PDCL, USP8, ZNF431,
ZC3H10, SASS6, ACIN1, EIF4G2, CCDC86, NDC1, BPTF, RTTN, TIMM29, KRTAP5-1, KRTAP5-8, LCE1A, INTS7, ATP6V1F, MRPL21, SRSF10, H2AZ1, TWNK, DCTN3, SPRTN, IRS2, ISCA2, NRAS, PNKP, MMS22L,
NOPCHAP1, ZRANB2, CUL3, ATXN10, GLRX5, FCGR1BP, RPP30, NDC80, EXOSC5, DEFB103B, TAF8, RPP40, VPS29, RAD51D, MRPL20, EIF3J, BCCIP, MAU2, MRPL51, PTPMT1, TRAIP, ZC3H8, MRPL47, POLR1E, TUFM,
RAB1A, POTEG, ORC5, SYF2, SEC62, INTS3, PFDN5, COX7C, ARPP19, BET1, SFSWAP, RABL2A, CCDC59, NAA35, UBE2V1, MRE11, PPP1R14B, ENO1, PABPC1, DPAGT1, DDX11, PRPF40A, TRAPPC13, ACACA, AKIRIN2,
RPN1, CDC40, ICE1, NOP9, UBAP1, POU5F1, BMPR1A, ANLN, DHX16, ANAPC15, PDRG1, AK4, NPAT, CEP295, CCDC12, UBA6, URB1, EIF4H, YME1L1, MRPL17, DSN1, LSM6, MRPL46, CWC25, RNF113A,
FSAF1, PAXBP1, POTEM, SSB, MRPL11, CEP152, DPF2, GOLGA6A, EGR2, TLK2, ZNF574, EIF4E2, YARS2, PPIL4, VBP1, MED18, NDUFB9, MED9, BRD8, SUGT1, H2AC12, SUCLA2, SRPRA, CEP44, ADAT3,
ESCO2, VMA12, TPI1, MRPS18A, MRPL43, LIMS3, CNOT7, CDK12, SLBP, VPS54, TADA2A, ADAT2, ATP5PB, TAF13, MED12, INTS8, NIPBL, PRPF39, CNOT9, BRD2, UPK3BL1, UGCG, DUXA, EEF1B2, MCL1,
BTAF1, ATP13A1, NFE2L3, EIF3H, GTF3C3, NUFIP1, ZNF622, TIMCC, UBE2NL, MRPS22, ZBTB11, COG7, SUDS3, RAB6A, COG4, NKAP, MED10, MRPS28, NDUFB7, TARS2, MRPS35, H2BC11, COMMD4, TMEM242, COX10,
CAND1, RNF19A, RLIM, KRTAP9-4, METTL1, WDR48, DDX46, ZNF830, SMS, SLC25A26, WDR59, RRP7A, RANBP1, DNAJC9, STRAP, PPP1R15B, RAD21, SCYL1, DNAJB6, SRF, UNC50, COXFA4, C1D, DIMT1, LARS2,
ATP6AP1, NSMCE4A, POU2F1, POLR1D, RAB1B, PCBP2, PDSS1, CENPF, NDUFA13, HSBP1, LCE2C, DNTTIP2, SUMO2, MIS12, RNF4, LRPPRC, UQCRFS1, UBE2G2, SPDYE1, RTF1, UROS, NDUFA11, RPS6KB1, KRTAP19-6, RAD9A,
ZNG1A, IARS2, PARL, PGAM4, GPHRA, CEP63, BAK1, PTRH2, EIF3K, CENPI, XAGE3, BTF3, TVP23C-CDRT4, MRPL24, DDX23, TEDC1, MRPL39, OXA1L, H3C15, ARPC2, HMGA1, PTTG1, KTI12, TFDP1, SLC39A7,
SHQ1, CENATAC, ASPM, EXOC5, KRT86, LCE2D, VPS72, ISY1, NUP205, MRPL22, GINS3, RTEL1, WBP1, DNAJB11, MED1, MNAT1, KIF14, YWHAE, LGSN, NELFA, MRPL4, MRPS25, NAA30, DMAC1, MRPS18C,
H2AC20, TMEM258, IDI1, H2BC6, SERP1, WDR73, IPO9, NDUFA9, TUBG2, TRIM49D1, COQ2, E4F1, NAE1, WDR44, MRPL10, YTHDC1, RPRD1B, SLIRP, PTMA, RABGGTA, CHD4, BRCA1, HNRNPM, TAF7, THAP1,
INTS5, TAGLN2, TSFM, DIPK1A, ANAPC11, SYNCRIP, DDX24, CHMP5, NDUFS8, MTFMT, PPP2R2A, DROSHA, HYOU1, FTSJ3, PCM1, USP37, DDX1, TSEN2, NDUFB1, CNTNAP3B, KDM8, ZNF285, SKA3, SINHCAF, SSBP1,
HDAC3, TSHB, SPAG5, GTF2H3, NUP35, VDAC1, MRPS11, HOXD13, SLC39A10, SLC38A2, TYRO3, C9orf78, DHX30, H2BC5, NARS2, DENR, VIRMA, TDP2, MTG2, PYURF, CD3D, NFS1, RANBP2, GFER, IDH3A,
DDA1, ADSS2, SRP68, NUP50, VTI1B, NDUFAB1, HSPA5, ACTR8, CCNB1, TAF2, HMGCS1, KRTAP21-1, COQ3, MTIF2, MRPL32, DYNLL1, FKBPL, SPIC, HCCS, ELOF1, NOM1, NCAPD3, OTUD6B, EBNA1BP2, HIGD2A,
AP1S2, MRPL18, DDX5, H2AC6, TEKT4, SEC61B, NBAS, INTS12, DPH6, SLC9B1, CPSF4, GAR1, UQCRC2, PLA2G10, KAT2A, RPAP3, NUP153, SARNP, CCNL1, SHOC2, TAF1D, ATP5MGL, GOLT1B, RGP1, MRPL38,
SMARCE1, ZNF705G, PAPOLA, PAICS, SPTLC1, UBE2K, KIF20A, EIF1AY, RSPH9, MRPL53, AKR1B15, LTF, EXOC1, YTHDF2, CIT, UBC, BCL10, LGALS9, H2AJ, MTPAP, ATP6V0B, NUP62, CNOT2, MCMBP, VPS35,
THAP5, DNAJA1, ZNF141, TAF6, ZNF492, GZMA, METTL15, NDUFV1, GPHRB, YY1, HNRNPCL1, TRIM49, ADH5, ARMC5, FDPS, XPR1, RBM42, TOE1, RAP1B, TIMM50, ESF1, ING3, NCAPG2, DHX38, RAB7A,
CEP97, THAP12, PIK3R4, COA5, BARD1, HEMK2, POLG, XPOT, COMMD2, IPO7, MRTO4, ATAD2, LSM12, CDCA8, TRMT11, TAS2R10, ERCC6-PGBD3, CTDNEP1, MRPS27, MRPL54, HUWE1, COX5A, RPL26L1, BTBD9, FEM1B,
GCOM1, RPUSD4, MYSM1, STUB1, MPRIP, HAUS8, CHMP3, PRAMEF22, MED21, POT1, TMEM41B, MED30, MRPL48, NUP54, COG2, MAPKAP1, NDUFS5, CENPL, ANKRD49, CKS2, USP30, KMT2A, MRPL27, AAR2, TGS1,
MRPL42, RDM1, RBM12, PDCD5, RPS19BP1, MRPS17, MRPS9, MRPS24, ASCC3, UQCR10, CMC1, RER1, LCE5A, TIMMDC1, FAM168A, C12orf75, BACC1, ZNF658, JMJD6, GFM1, GGTLC1, MRPL16, FAM156A, UBE2S, OLA1,
SLC10A7, ZNF143, NDUFA2, LLPH, MPP3, NXF1, NCSTN, SLC25A33, ATP1A1, AP2S1, PTBP1, TCERG1, MRPL14, MRPL58, THOC6, MED8, SLX4, UGT2A3, GTF3A, RAB28, UCHL5, AP3S1, SLC33A1, DCP2, CUL1,
CEP192, POLR1H, CRKL, NCAPH2, NDUFA8, TOMM70, MST1, PGK1, ZBTB7A, SKP2, KANSL1, COX4I1, CCDC144A, HMGB1, MANF, WDR25, RNASEK, TBCC, CWF19L2, ETV6, DIP2B, CYCS, ALG5, AASDHPPT, CDK2,
GPATCH1, ZFC3H1, AKAP9, LCE3D, RNF103-CHMP3, H2BC8, TMT1A, KRT8, ARF6, DRD5, TIMM23, FBL, RPL36AL, IGSF3, DMXL2, PGBD3, HNRNPR, TRUB2, HEATR6, MPHOSPH8, LENG8, FARS2, CRIPTO, MRPS26, HMGB3,
CEPT1, DCLRE1B, TCOF1, DDX55, PREX1, CFC1, RPRD2, COMMD5, SSX3, LDHA, WRAP53, EHMT2, NOC4L, NUP58, YIPF3, KRTAP4-8, EXOC2, BRI3, OLR1, SERBP1, COPG1, BRD1, KRTAP4-7, KIFC1, RRAGA,
TOMM6, BRD7, ZBTB2, SUGP1, MT1H, LIMS4

Screen: Cell-essential genes in TC-71
Genes with a Scaled Bayesian Factor (BF) greater than 0 were identified as fitness genes (hits) for this cell line in this CRISPR screen. The modified BAGEL analysis computed gene-level BFs by the sgRNAs by averaging them instead of summing them. A 5% FDR threshold was used.
Cells: TC-71 (Ewing's Sarcoma Cell Line)
Setup: Timecourse, 14 Days
Phenotype: cell proliferation
